Organism: Homo sapiens
Source: KnockTF
Method: differential expression after knockdown or knockout of a transcription factor or cofactor; direction is not given

Most changed genes, in the source's order (500):
LGI2, KRTAP4-4, CD28, ARRDC4, IRF8, UPK3A, ZSCAN4, RASAL1, IGSF9, JSRP1, KLF17, ACTL8, CNDP1, ADA2, DKKL1, SLC25A2, ADAMTS15, APOC2, MMP12, IL26, HDHD5-AS1, MIXL1, LOC154761, NMUR1, LOC541473,
ADCY10, SHISA3, CD93, GGTA1, ATP2A1, RNASE11, LCN6, C12orf42, GNRHR, FSTL5, CD69, PTGIS, NRG4, BRINP3, AFDN-DT, CCL24, ODF4, BAALC-AS2, TET1, DIRC1, SCML4, ZFP30, PREX2, CYB561D1, ARHGAP9,
ARHGAP6, TXNDC2, GIMAP1, SMPX, LY6G6E, MAOB, SSTR4, KBTBD7, SACK1H, NYAP1, FUT7, ZNF287, PPP1R10, MAB21L2, SASH3, SMCR5, UPK1A, ITGAM, KLF10, WNT10A, LINC02908, CD1B, ARL11, AOC2, OBSCN,
LRRC38, KCNN3, HCN2, ART4, TUB, LOC100131138, HSD3B2, LRRC4, PAK5, PTP4A3, NECAB2, ACE, LSMEM1, IL27, FOLH1, HTR1F, NR4A2, APOL5, PIEZO2, HAND1, PTMS, ACTRT2, RBP4, HES7, PRSS36,
THNSL1, ANGPT4, FMO1, TXLNB, SKIDA1, SEPTIN4, ID4, HCN4, CLDN18, PEX12, MORN5, PAGE2, DYNC1I1, LIMD1, LCE5A, MAP4K1, MTUS1, APOA5, OLIG2, C1QTNF5, CYP2A7, MIR7-3HG, SCNN1D, TMPRSS9, H1-1,
ZFP41, TEX13B, RAET1K, KDF1, GPR153, PPP1R12B, DNM1P35, NR4A1, PCDHA8, TMPRSS4, MED18, EGR2, PLAAT5, PLEKHG1, KLKB1, MRC1, CDC42EP5, FNDC9, VGLL1, KRTAP3-3, DNAH2, MYLIP, PRDM1, GALR3, AQP10,
ALX3, ZC3H12A, LGSN, CLSTN2, LEFTY2, ZBTB6, NR4A3, DLK2, LRRTM2, LRTM2, B3GAT2, KRT1, ZNF792, CACNG4, SLC6A19, GCK, ZBTB12, PIK3AP1, CAPN14, TREML3P, BAAT, KCTD4, RPS18, CDH9, MUCL3,
NT5C1A, H1-5, SPRR2D, LENG8, PDIK1L, ZNF345, DLGAP3, FSTL4, SLC6A7, TMEM201, RUNX3, MAT2A, ZNF579, SYT16, INSL5, TMEM52, CDKN1A, SAMD13, RPS23, ZNF566, RANBP6, C12orf60, PANK1, JMJD6, ARID3B,
SPATA19, COX6A2, ZNF572, SOD2, LPIN3, ADAMTS4, KLF1, MYO15B, CRHR1, ABI3BP, FAM9B, CD5, IL17B, MC3R, SYNE4, SLC2A14, NFIL3, RALYL, BUB1B, IL6, PHOX2A, JAG2, MEST, RPL26, PARP10,
TNFSF14, SLC32A1, TSPAN32, ZNF132, SLC45A2, SPACA1, GAPT, NFKBIA, NRN1, ZNF613, ZNF543, CCNA1, NUPR1, MAS1L, VNN3P, UBE2E1, UNC5C, ELMOD1, POTEG, CIB3, SYT2, PRDX1, CA7, SLC25A30, PDZD4,
ID3, DRC3, PMCHL1, POU4F1, DNASE1L2, TRIM43, SNCG, NGF, USH1G, TAGLN3, MAST1, ADPRH, UPB1, TCL1A, BCL6, ZNF670, CCN5, PLA2G3, IFITM5, FCER1G, C22orf31, OR2W3, CCL4, CD274, UTS2R,
FLJ21408, PSORS1C1, CALR3, TMEM106C, WNT1, KLF11, CHIT1, MOCS3, LOC729234, TM4SF19, PRR14L, KLK4, SYCE3, KPNA2, LGALS12, ACSBG2, SHANK1, KRTAP2-4, RSRP1, PER1, NLRP4, MUSTN1, FCRLA, DUSP8, SLC40A1,
PPP1R15A, OSR1, VAX2, KLF5, LOC100192379, SLC22A10, NPSR1, OR7G3, LCN12, FAM131C, NLRP10, HRG, TAAR5, ARHGAP20, HOXA3, AQP3, SBF2, TIGD7, JUNB, RBM15, LGALS1, FBXL19, IFIT3, C10orf62, KSR2,
CMA1, USP51, TEX13A, ANXA2, TMEM37, GALNT15, GSTT4, SMYD1, PGBD4, ENPEP, GNGT1, METTL27, BLK, XIRP1, SLC26A2, FLVCR2, SELENOP, ITGAX, SOWAHA, IL13, POLM, CCL25, GNRHR2, GIP, CIART,
LRRC3, OR2C3, ID1, DDN, TMPRSS13, CD83, CRCT1, GKN1, LOC730101, TMOD2, ALPI, SPINK1, CATSPERE, DEFA3, RSPH14, GNRH1, EFNA1, TPSG1, GDF9, TEX101, ZNF423, ZXDA, KLHL41, CYP4F12, FBXO45,
DEFB123, IFITM4P, PIM1, LCT, ATP2B3, WFIKKN2, SUV39H2, TCF15, CCDC13, EGR4, DUSP9, ZC3H11D, M1AP, ANKRD49, CCDC149, BACC1, ZNF701, PTGFRN, HES2, HBBP1, UCP1, GZMH, ZNF519, FA2H, CLCF1,
YBX2, RNF152, FNDC5, MCEMP1, DUSP2, TRAM1, GRTP1, ZNF718, OTOF, PDGFRA, LCN1, CYP2E1, NIM1K, ZBTB45, EMID1, CDX1, OR2H2, ZNF75A, SCIN, NLRP14, OTOA, BHLHE40, FOXL2, LOC440104, WDR44,
COLEC10, DIXDC1, DTL, CHRND, ZNF280B, RDH12, ZNF606, HBEGF, LOC375196, DNAAF3, IL17C, RNF145, ID2, LRP5, CCK, TKTL2, CALHM1, FAM124A, ABCA17P, HSD11B2, RRM2, TFAP2C, ZMAT4, CREG2, S100A6,
LIMA1, TPT1, ATG101, OBI1, EPOP, HEXIM1, ENPP7, SLC45A4, MYC, ANKDD1A, SPMAP2, LCAT, ZNF546, JUND, TSPAN18, SNAI1, PMF1, ZNF594, TENT5C, KCNN1, AVPI1, ARC, CCDC69, SP4, SERINC2,
EIF4G2, SVOPL, RAX, MT3, MAP7, SOS1, RAP2A, PALM2AKAP2, GRIN2D, LINC00312, ATF3, KBTBD6, PRKACG, PNRC2, NOTCH3, ANKRD46, NAPEPLD, TMEM140, INO80D, FBXL9P, CCDC66, BTN2A1, TUBAL3, MEX3B, DDIAS

Perturbed factor: MLXIP (DataSet_01_03)
